lanatoside C-6048
Homo sapiens, Enrichr library Old CMAP

Set type: genes differentially expressed after treatment with a drug or compound
Resource: http://www.broadinstitute.org/cmap/

Up-regulated or higher (100):
- HBP1 (HMG-box transcription factor 1)
- CACNB1 (calcium voltage-gated channel auxiliary subunit beta 1)
- RGS16 (regulator of G protein signaling 16)
- YTHDC1 (YTH N6-methyladenosine RNA binding protein C1)
- DUSP1 (dual specificity phosphatase 1)
- FOS (Fos proto-oncogene, AP-1 transcription factor subunit)
- DUSP4 (dual specificity phosphatase 4)
- CDK19 (cyclin dependent kinase 19)
- DMP1 (dentin matrix acidic phosphoprotein 1)
- KLF6 (KLF transcription factor 6)
- IRS2 (insulin receptor substrate 2)
- CCL19 (C-C motif chemokine ligand 19)
- EGR1 (early growth response 1)
- PDE2A (phosphodiesterase 2A)
- MCL1 (MCL1 apoptosis regulator, BCL2 family member)
- AVPI1 (arginine vasopressin induced 1)
- DMWD (DM1 locus, WD repeat containing)
- LAMC3 (laminin subunit gamma 3)
- IST1 (IST1 factor associated with ESCRT-III)
- SLC38A2 (solute carrier family 38 member 2)
- IL6 (interleukin 6)
- EPHA2 (EPH receptor A2)
- LDLR (low density lipoprotein receptor)
- ZZEF1 (zinc finger ZZ-type and EF-hand domain containing 1)
- SIX3 (SIX homeobox 3)
- PRSS22 (serine protease 22)
- LINS1 (lines homolog 1)
- NR3C1 (nuclear receptor subfamily 3 group C member 1)
- CYP1A1 (cytochrome P450 family 1 subfamily A member 1)
- MAFF (MAF bZIP transcription factor F)
- STX3 (syntaxin 3)
- IER2 (immediate early response 2)
- OVOL1 (ovo like transcriptional repressor 1)
- SERTAD3 (SERTA domain containing 3)
- PPP1R15A (protein phosphatase 1 regulatory subunit 15A)
- NR4A1 (nuclear receptor subfamily 4 group A member 1)
- MAFG (MAF bZIP transcription factor G)
- HOXC13 (homeobox C13)
- SWAP70 (switching B cell complex subunit SWAP70)
- RSRC2 (arginine and serine rich coiled-coil 2)
- NEAT1 (nuclear paraspeckle assembly transcript 1)
- KLF10 (KLF transcription factor 10)
- GEM (GTP binding protein overexpressed in skeletal muscle)
- RPL23AP32 (ribosomal protein L23a pseudogene 32)
- KLHL24 (kelch like family member 24)
- RARG (retinoic acid receptor gamma)
- BMP10 (bone morphogenetic protein 10)
- KMT2A (lysine methyltransferase 2A)
- TRA2A (transformer 2 alpha homolog)
- ADM (adrenomedullin)
- ID2 (inhibitor of DNA binding 2)
- TCF25 (TCF25 ribosome quality control complex subunit)
- AKAP8L (A-kinase anchoring protein 8 like)
- SLC6A6 (solute carrier family 6 member 6)
- LOC100288387
- ZFAND6 (zinc finger AN1-type containing 6)
- N4BP2L2 (NEDD4 binding protein 2 like 2)
- DYRK1B (dual specificity tyrosine phosphorylation regulated kinase 1B)
- RASSF1 (Ras association domain family member 1)
- ATF3 (activating transcription factor 3)
- CCN2 (cellular communication network factor 2)
- EED (embryonic ectoderm development)
- TRPM3 (transient receptor potential cation channel subfamily M member 3)
- TXNIP (thioredoxin interacting protein)
- CLK4 (CDC like kinase 4)
- SKIL (SKI like proto-oncogene)
- BTG1 (BTG anti-proliferation factor 1)
- ID1 (inhibitor of DNA binding 1)
- ZFX (zinc finger protein X-linked)
- CCNK (cyclin K)
- BCL6 (BCL6 transcription repressor)
- JUNB (JunB proto-oncogene, AP-1 transcription factor subunit)
- CLDN1 (claudin 1)
- HCFC2 (host cell factor C2)
- EDRF1 (erythroid differentiation regulatory factor 1)
- IP6K2 (inositol hexakisphosphate kinase 2)
- ZMYM5 (zinc finger MYM-type containing 5)
- H1-6 (H1.6 linker histone, cluster member)
- JUN (Jun proto-oncogene, AP-1 transcription factor subunit)
- KLHL20 (kelch like family member 20)
- ELL2 (elongation factor for RNA polymerase II 2)
- CCN1 (cellular communication network factor 1)
- EFS (embryonal Fyn-associated substrate)
- EFNA1 (ephrin A1)
- NR4A2 (nuclear receptor subfamily 4 group A member 2)
- IGFBP3 (insulin like growth factor binding protein 3)
- TGFB2 (transforming growth factor beta 2)
- LRRC17 (leucine rich repeat containing 17)
- ID3 (inhibitor of DNA binding 3)
- GPRC5A (G protein-coupled receptor class C group 5 member A)
- NAG18
- SLC19A2 (solute carrier family 19 member 2)
- CLK1 (CDC like kinase 1)
- CYP1B1 (cytochrome P450 family 1 subfamily B member 1)
- ZMYM2 (zinc finger MYM-type containing 2)
- HNRNPD (heterogeneous nuclear ribonucleoprotein D)
- EDN1 (endothelin 1)
- ITPR1 (inositol 1,4,5-trisphosphate receptor type 1)
- EWSR1 (EWS RNA binding protein 1)
- ST6GAL1 (ST6 beta-galactoside alpha-2,6-sialyltransferase 1)

Down-regulated or lower (100):
- ACTR3B (actin related protein 3B)
- ADAT1 (adenosine deaminase tRNA specific 1)
- AGGF1 (angiogenic factor with G-patch and FHA domains 1)
- ALAS1 (5'-aminolevulinate synthase 1)
- ANKEF1 (ankyrin repeat and EF-hand domain containing 1)
- ANKRD46 (ankyrin repeat domain 46)
- ANKZF1 (ankyrin repeat and zinc finger peptidyl tRNA hydrolase 1)
- ARMCX1 (armadillo repeat containing X-linked 1)
- ASB13 (ankyrin repeat and SOCS box containing 13)
- ATP13A2 (ATPase cation transporting 13A2)
- B3GNT1
- BBX (BBX high mobility group box domain containing)
- C5 (complement C5)
- C9orf40 (chromosome 9 open reading frame 40)
- CAMTA1 (calmodulin binding transcription activator 1)
- CANT1 (calcium activated nucleotidase 1)
- CBR3 (carbonyl reductase 3)
- CBR4 (carbonyl reductase 4)
- CEBPA (CCAAT enhancer binding protein alpha)
- DET1 (DET1 partner of COP1 E3 ubiquitin ligase)
- DNAAF2 (dynein axonemal assembly factor 2)
- DNAJC17 (DnaJ heat shock protein family (Hsp40) member C17)
- ECHDC3 (enoyl-CoA hydratase domain containing 3)
- EEF2KMT (eukaryotic elongation factor 2 lysine methyltransferase)
- EIF2B3 (eukaryotic translation initiation factor 2B subunit gamma)
- FADD (Fas associated via death domain)
- FAM86B1 (family with sequence similarity 86 member B1 (gene/pseudogene))
- FANCF (FA complementation group F)
- FHOD1 (formin homology 2 domain containing 1)
- GEMIN6 (gem nuclear organelle associated protein 6)
- GPR19 (G protein-coupled receptor 19)
- GTF2E1 (general transcription factor IIE subunit 1)
- HPS6 (HPS6 biogenesis of lysosomal organelles complex 2 subunit 3)
- IMPACT (impact RWD domain protein)
- IRF9 (interferon regulatory factor 9)
- JRKL (JRK like)
- KIZ (kizuna centrosomal protein)
- KRCC1 (lysine rich coiled-coil 1)
- LINC00339 (long independently transcribed non-coding RNA 339)
- LOC100287590
- LOC730101 (uncharacterized LOC730101)
- METTL13 (methyltransferase 13, eEF1A N-terminus and K55)
- MKKS (MKKS centrosomal shuttling protein)
- MKS1 (MKS transition zone complex subunit 1)
- MRPS31 (mitochondrial ribosomal protein S31)
- NDE1 (nudE neurodevelopment protein 1)
- ORC3 (origin recognition complex subunit 3)
- OXSM (3-oxoacyl-ACP synthase, mitochondrial)
- PAGR1 (PAXIP1 associated glutamate rich protein 1)
- PALB2 (partner and localizer of BRCA2)
- PCF11 (PCF11 cleavage and polyadenylation factor subunit)
- POLR1E (RNA polymerase I subunit E)
- POLR3B (RNA polymerase III subunit B)
- POP1 (POP1 ribonuclease P/MRP subunit)
- PPP1R3C (protein phosphatase 1 regulatory subunit 3C)
- PRR15L (proline rich 15 like)
- PRR3 (proline rich 3)
- PTCD2 (pentatricopeptide repeat domain 2)
- PUS7L (pseudouridine synthase 7 like)
- RDH14 (retinol dehydrogenase 14)
- RHOBTB1 (Rho related BTB domain containing 1)
- RPP40 (ribonuclease P/MRP subunit p40)
- S100PBP (S100P binding protein)
- SACS (sacsin molecular chaperone)
- SCO2 (synthesis of cytochrome C oxidase 2)
- SGK1 (serum/glucocorticoid regulated kinase 1)
- SLC1A5 (solute carrier family 1 member 5)
- SLC25A28 (solute carrier family 25 member 28)
- SLC33A1 (solute carrier family 33 member 1)
- SOWAHC (sosondowah ankyrin repeat domain family member C)
- STARD13 (StAR related lipid transfer domain containing 13)
- STARD7 (StAR related lipid transfer domain containing 7)
- TBC1D31 (TBC1 domain family member 31)
- TFB1M (transcription factor B1, mitochondrial)
- THYN1 (thymocyte nuclear protein 1)
- TMA16 (translation machinery associated 16 homolog)
- TNFRSF21 (TNF receptor superfamily member 21)
- TRIM16 (tripartite motif containing 16)
- TRIM45 (tripartite motif containing 45)
- TRMT1L (tRNA methyltransferase 1L)
- TSEN2 (tRNA splicing endonuclease subunit 2)
- USP18 (ubiquitin specific peptidase 18)
- WDR3 (WD repeat domain 3)
- WDR37 (WD repeat domain 37)
- WDR5B (WD repeat domain 5B)
- XBP1 (X-box binding protein 1)
- ZBED1 (zinc finger BED-type containing 1)
- ZBED8 (zinc finger BED-type containing 8)
- ZBTB24 (zinc finger and BTB domain containing 24)
- ZBTB3 (zinc finger and BTB domain containing 3)
- ZC3H4 (zinc finger CCCH-type containing 4)
- ZNF23 (zinc finger protein 23)
- ZNF239 (zinc finger protein 239)
- ZNF248 (zinc finger protein 248)
- ZNF573 (zinc finger protein 573)
- ZNF623 (zinc finger protein 623)
- ZNF7 (zinc finger protein 7)
- ZNF83 (zinc finger protein 83)
- ZNF839 (zinc finger protein 839)
- ZSCAN9 (zinc finger and SCAN domain containing 9)
